Organism: Homo sapiens
Source: Enrichr library LINCS L1000 Chem Pert
Set type: genes differentially expressed after treatment with a drug or compound
Resource: https://clue.io/

Up-regulated or higher (24):
- AAGAB (alpha and gamma adaptin binding protein)
- ACRV1 (acrosomal vesicle protein 1)
- ADD3 (adducin 3)
- AOAH (acyloxyacyl hydrolase)
- ATP4B (ATPase H+/K+ transporting subunit beta)
- C1orf56 (chromosome 1 open reading frame 56)
- CD40 (CD40 molecule)
- CDC14A (cell division cycle 14A)
- CHIC2 (cysteine rich hydrophobic domain 2)
- CLINT1 (clathrin interactor 1)
- DRAM1 (DNA damage regulated autophagy modulator 1)
- EPB41L1 (erythrocyte membrane protein band 4.1 like 1)
- EPS8 (EGFR pathway substrate 8, signaling adaptor)
- FASTKD1 (FASTK mitochondrial RNA regulator 1)
- FSTL3 (follistatin like 3)
- GRM7 (glutamate metabotropic receptor 7)
- HEMK1 (HemK methyltransferase 1, mitochondrial release factors N(5)-glutamine)
- HNRNPL (heterogeneous nuclear ribonucleoprotein L)
- LOXL1 (lysyl oxidase like 1)
- MARCKS (myristoylated alanine rich protein kinase C substrate)
- NET1 (neuroepithelial cell transforming 1)
- PTK2B (protein tyrosine kinase 2 beta)
- SNX13 (sorting nexin 13)
- YME1L1 (YME1 like 1 ATPase)

Down-regulated or lower (14):
- NR3C1 (nuclear receptor subfamily 3 group C member 1)
- ANK2 (ankyrin 2)
- LHCGR (luteinizing hormone/choriogonadotropin receptor)
- ZNF821 (zinc finger protein 821)
- BNIP3 (BCL2 interacting protein 3)
- NPHP4 (nephrocystin 4)
- ZNF862 (zinc finger protein 862)
- C2CD5 (C2 calcium dependent domain containing 5)
- YRDC (yrdC N6-threonylcarbamoyltransferase domain containing)
- PLXNA1 (plexin A1)
- LIN7A (lin-7 cell polarity scaffold A)
- RPL18 (ribosomal protein L18)
- NQO2 (N-ribosyldihydronicotinamide:quinone dehydrogenase 2)
- CCDC15 (coiled-coil domain containing 15)

Set: CPC014 SKB 24H-bl-008-10.0
